Set: ICI-174864
Species: Homo sapiens
Database: Harmonizome dataset LINCS L1000 CMAP Chemical Perturbation Consensus Signatures
Set type: small molecule perturbation
Association: gene-small molecule associations by differential expression of gene following small molecule perturbation
Measurement: gene expression by L1000 assay

Increased expression (1):
RHOA

Decreased expression (2):
MNAT1, USP49
